Gene set: LJP007 HEPG2 24H-GSK-1059615-3.33
Species: Homo sapiens
Database: Enrichr library LINCS L1000 Chem Pert
Set type: genes differentially expressed after treatment with a drug or compound
Resource: https://clue.io/

Up-regulated or higher (38):
BDH1, CAPG, COBL, CPS1, CST3, CTSZ, DDX3Y, DEPP1, ERBB2, ERBB3, GAS6, GNG11, HDAC6, LDOC1, LOX, MAN2A1, MYCL, MYO6, NIPSNAP1, NOP53, NR1D2, PDCD4, PLCB4, PLPP2, PPIE,
PPM1H, PTX3, RAB40B, SCGB2A2, SCNN1A, SEZ6L2, SPATA20, SRC, STC1, STC2, TCTA, TPD52, TWF2

Down-regulated or lower (61):
ALDH1A3, ALOX5, ANXA6, BIRC5, C7, CASP7, CCNA2, CCNB1, CDC25A, CDK1, CFI, CILP, CKS2, CSTA, DCN, DNAJA1, EIF4A1, EIF5A, ELP1, EPHA3, EZR, F3, FABP5, FBN2, FDX1,
FEN1, FGFBP1, FHL1, FOSL1, HMGCS1, HSPD1, IDI1, KRT19, LMO4, LYZ, MEIS2, MELK, MMP7, MSLN, ODC1, PAICS, PCP4, PDGFRA, PGAM1, PLN, PNP, POLE2, RAD51C, S100A9, SDF2L1,
SERPINB2, SERPINB3, SLN, SPEN, TAGLN, TMEM97, TRIP13, UQCRFS1, VCAN, XIST, YME1L1
